Gene list: CPC013 VCAP 6H-BRD-K86761848-10.0
Species: Homo sapiens
Database: Enrichr library LINCS L1000 Chem Pert
Set type: genes differentially expressed after treatment with a drug or compound
Resource: https://clue.io/

Up-regulated or higher (23):
ADH5, AKT3, AMOT, ANGPT2, ATP2A3, BAIAP2, BIN3, C5, CCHCR1, CDK10, CREBBP, CROCC, DPT, ECEL1, GPR31, H4C4, HSPH1, HUS1, MNAT1, PTGDR, RBM15B, REEP4, RRP8

Down-regulated or lower (19):
AIF1, ALDOA, CLEC1B, DDX5, HNRNPR, HSPG2, IDS, IFNA14, IL12A, ITIH4, ITSN1, KRT5, LAMB4, PDE4DIP, PLEKHH3, SHTN1, SLC26A1, SYTL2, TCF12
